TNFA-MCF10A
Homo sapiens, Enrichr library LINCS L1000 Ligand Perturbations

Set type: genes differentially expressed after treatment with a ligand
Resource: https://clue.io/

Up-regulated or higher (149):
ACKR3 ALCAM ALDH1A3 AMPD3 ANPEP ARL4C ATF3 ATP1B1 BCL2A1 BCL3 BIRC3 C1R C1S C3 CCL20 CCL4 CCL5 CCL8 CD47 CD83 CDC42 CFB CLIC4 CP CSF1
CTSS CX3CL1 CX3CR1 CXCL1 CXCL10 CXCL11 CXCL2 CXCL3 CXCL5 CXCL6 CXCL8 CYBA CYLD CYP1B1 DDX3Y DRAM1 EHD1 EIF1AY EIF5A ETS1 FADS3 FAS G0S2 GBP1 GBP2
GCH1 GHR HSPA1A ICAM1 IFIH1 IFNAR2 IFNGR1 IFNGR2 IGFBP3 IKBKE IL1B IL32 IL6 IL6ST IRF1 KCTD12 KDM5D KYNU LAMC2 LCN2 LGALS3BP LIF LPAR1 LRIG1 LTB
LTF MAFF MAN1A1 MAP3K8 MARCKS MIR22HG MMP7 MSLN MX1 NFKB1 NFKB2 NFKBIA NFKBIE NIBAN1 NINJ1 NPTX2 NR3C1 NRCAM NRIP1 OLFM4 OPTN PDE4B PDZK1IP1 PLA2G2A PLAUR
PMAIP1 PTGES PTPN1 PTX3 RARRES1 RELB RIGI RIPK2 RNF167 SAMHD1 SDC4 SELE SERPINA1 SERPINA3 SERPINA5 SFRP4 SLC11A2 SLC2A6 SLC39A8 SLC43A3 SNAP25 SOD2 SOX9 SQOR SRGN
ST6GALNAC5 TACSTD2 TAPBP TCIM TFPI2 THBS1 TNF TNFAIP2 TNFAIP3 TNFAIP6 TNFAIP8 TNFSF10 TNIP1 TNS3 TRAF1 TRIM22 UBE2L6 UGCG VCAM1 VNN1 WFDC2 WTAP YWHAE ZC3H12A

Down-regulated or lower (167):
UBQLN2, PAK6, RAB38, SLC1A1, MAPKAPK3, IGL, GMNN, SLCO2A1, ABHD10, LDHB, SLC6A8, F13A1, EPHA4, CKB, COXFA4L2, CA2, PRKACB, RXRA, ST6GALNAC2, PIK3C2B, CST6, HILPDA, SMC1A, GJA1, XIST,
CRCT1, HSD11B2, TXNIP, SLC16A1, NOTCH3, LAMA4, RGS1, PFKM, PPP1R3C, RANBP2, GRWD1, HSPD1, F12, DLEU1, MAP3K4, GSTP1, HOXC6, EIF1AX, VDAC1, ARL4A, DCT, VAV3, CLIC3, HOXC10, CDSN,
ALDH5A1, PFN2, SLCO4A1, S100P, MS4A4A, MEF2C, CALML3, RHOB, KRT6A, NFATC3, DSC1, ID1, SERPINB4, MRPS30, MKNK2, DEPTOR, APMAP, MLANA, TBC1D16, CHRM3, PRR7, JADE1, AQP3, TSC22D3, MORC2,
RALGDS, SPRR1B, ZNF331, KRAS, ACACA, ENDOD1, HPGD, CD44, GPNMB, SET, IMPA2, HAL, KCNJ8, CAV1, REEP1, PEBP1, NCK1, S100A14, KDM3A, PPFIBP1, CXCL13, IRAG2, RNF144A, DDIT4, ZNF586,
PRAME, SPINK5, PLEKHA5, UBE2S, PRPF4, ITPRID2, ZNF750, NOX4, PMEL, SULT1C2, EPS8, MCM6, NEBL, TCN1, B3GNT1, PDE8B, COL6A3, ADISSP, IVL, SERPINI1, HEPH, DBN1, ENPP2, KRT16, MAGEA1,
C2CD5, GSTA4, CLNS1A, CTSC, AHNAK2, HDDC2, LAMB1, MAOA, TPD52L1, VEGFA, DUSP4, FABP5, RMND5A, CDC45, EEF1A2, SDC1, DCP2, DERA, CETN3, RRAGD, ENO2, CRABP2, BLNK, SLC3A1, PWP1,
RNF128, AIM2, APOLD1, INTS13, MXI1, TBC1D31, RHCG, CPS1, TCAF1, PHGDH, SERPINB3, CYP4B1, MALL, POLR1D, SPRR1A, SPRR3, SPINK1
